Gene list: CA3 Overexpressed Genes Compared To CA1 Newrzella PMID17937787
Species: Mus musculus
Database: Enrichr library HDSigDB Mouse 2021
Study: PMID:17937787
Set type: gene signatures collected for Huntington's disease research
Resource: https://www.hdinhd.org/

Genes (480):
Enc1, Drc7, Slc18a2, Pgs1, Capsl, Clstn2, En2, Ccnd2, Atp6v0a4, Cd200, Cpm, Slc27a3, Ppp2r3a, Mrps33, Ttn, Pcdha5, Cib2, Prss35, Slc41a3, Ncald, Cdh9, Pop5, Kcna1, Tuba4a, Popdc3,
Nek6, Sh3gl3, Acy3, Medag, Ublcp1, Ywhah, Cyb5r4, Skida1, Smyd2, Cpne5, Slc51a, Sarnp, Ccdc127, Grik4, Desi1, Cited2, Sgsm1, Rnf182, Psen1, Chrna6, Me1, Faim, Il4, Sh3d19, Kntc1,
Glrx, Gmip, Klhl2, Pfkp, Crispld1, Trps1, Slc7a6, Krt12, Ctnna2, Actn2, Macrod1, Ppfia4, Catsperz, Sfi1, Mgat4c, Tesmin, Pcbd1, Smarcd2, Mcm6, Hcar2, Plcxd2, Dnajc6, Tanc1, Ubash3b, Gjb2,
Trmt2a, Egf, Pacsin3, Klhl25, Atp8a1, Dhrs7, Mapk1, Hsbp1, Scnn1a, Mgat5, Psmc5, Grb14, Slc2a2, Pla2g2d, Sbno1, Cish, Ankrd68, Cacng2, Psen2, Auts2, Pcsk2, Dennd11, Nrp1, Snx7, Klhl4,
Banp, Camk2n1, Tango2, Neto1, Bpifa5, Pclo, Nptx1, Camk2n2, Sdcbp, Hook2, Tmem114, Fam24b, Tgfb2, Sh3yl1, Gpr137b, Zap70, Flrt3, Tyrp1, Pygl, Cdhr1, Serping1, Tagln3, Rgs7, Rho, Denr,
Crlf1, Sim2, Ostf1, Macrod2, Sqle, Gdf10, Cutc, Rad51d, Prima1, Usp48, Cidea, Sec16b, Lmbr1l, Dlat, Rnpep, Prune2, Qpct, Rasl11a, Fam162b, Asb1, Rdh10, Dock8, Sh3tc2, Epha3, Sytl4,
Lhfpl2, Unc5cl, Msmo1, Lsm11, Prss16, Hpdl, Arhgef17, Izumo2, Ak5, Hibch, Spock1, Wfdc3, Itga2b, Slc26a11, Gbe1, Arid2, Tbc1d10b, Mfap4, Rcan1, Dpf3, Tmx2, Prps1, Nwd2, Cpne4, Trhde,
Bmp7, Tpst1, Mybph, Slc26a4, Tnfaip8l3, Mcm10, Tmeff2, Ywhab, Celf2, Vasn, Cand2, Olfm1, Golm1, Aqp11, Mcur1, Ly6e, Ankrd29, Sirpa, Ctps2, Thnsl2, Itga7, Cpeb1, Pxdn, Gnpda1, Prr15,
Edn2, Nrn1, Kcnk4, Aak1, Rcn3, Hspa4, Ankrd61, Ppib, Anxa6, Sulf2, Ubb, Prss22, Rph3a, Irf1, Kndc1, Orai2, Prtg, Atp6v0e2, Rnf112, Mpp3, Dynlt3, Rab15, Tjp3, Mcoln3, Spink5,
Pdzd7, Lgals9, Homer3, Uchl1, Chrng, Hlcs, Cabcoco1, Fkbp2, Fastkd1, Magi3, Psd3, Igdcc3, Mycl, Bpifb6, Apoh, Plk5, Mia2, Ptger4, Yif1a, Syn2, Cemip, Pfkfb3, Iyd, Mgat4b, Usp22,
Dgke, Arhgap25, Wnt10a, Gls, Myh14, Fdft1, Bin3, Foxo1, Hgsnat, Itsn1, Ephb1, Nmb, Vgll1, E2f1, Pgc, Reep4, Kcnq5, Gss, Col6a3, Fhl1, Dhcr24, Tle4, Adcy10, Mapk11, Il16,
Atp6v0d2, Epha5, Pxk, Ccin, Robo1, Mrps7, Scube1, Ninj2, Got1l1, Tyms, Pou6f2, Prr13, Kcna6, Rgs8, Elavl2, Btrc, Pcdha3, Dnmt3l, Adamts8, Nectin3, Neto2, Vcp, Rbpms2, Rgn, Reep5,
Ywhag, Adam19, Cgas, Ap2a2, Hk2, Fut8, Pmaip1, Cnnm2, Ccdc40, Dnajb6, Pomt2, Them5, Nqo2, Psmb11, Aplp2, Psmb5, Atp2b3, Unc5c, Trit1, Ttll6, Fam3d, Twist2, Gamt, Cldn22, Slit2,
Fndc10l, Bok, Prkcd, Nudt5, Rasa3, Acvr1c, Ube2t, Gtpbp6, Lrrc3b, Fxyd7, Ankrd27, Lrrc57, Fmo1, Snn, Agrp, Tpd52, Ap2m1, Cbs, Eif1b, Secisbp2l, Cd109, Prl, Clmp, Trmt13, Shisa2,
Mtmr12, Tceanc2, Tob2, Ephx1, Tmem141, Map2k1, Synpr, Casp6, Maea, Chgb, Gpc1, Atp6v1b2, Tnfaip8l1, Efemp1, Lmo4, Eno1b, Ap3b1, Atm, Serpinb9h, Rhbg, Arl6ip5, Atp6v1d, Pemt, Epha7, Dmxl2,
Ptgr1, Zc3hav1, Csnk2b, Fhl5, Pgbd5, Zdhhc5, Zyg11a, Lmod3, Lhfpl5, Tuba8, Dsp, Haus3, Tspan9, Mtmr6, Amph, Klc1, Slc68a2, Pithd1, Islr, Atf4, Arhgef10, Tafa2, Purg, Marveld2, Ccbe1,
Morc4, Ccr6, Scamp1, Rimklb, Necab3, Fkrp, Adam32, Npy2r, Zdhhc21, Copz2, Rerg, Napa, Galnt14, Stmn2, Epdr1, Gsta13, Cadps, Bnip3, B3gat2, Enox2, Prdm8, Fermt1, Creb3l1, Zbtb46, Ak4,
Crls1, Cnfn, Atp6v0b, Cenpe, Cpxm2, Spock3, Dst, Rspo1, Gldn, Zyx, Adam11, Coprs, Il34, Hpcal1, Acsl4, Sh3gl2, Krt85, Ptgs2, Cnrip1, Serpinf1, Pigw, Pkib, Lhx9, Plpp1, Tmem9,
Rassf7, Lpar6, Rpp21, Rap1gap2, Chrna1, Pcdh20, Tead1, Napepld, Hes3, Ogfrl1, Lrtm2, Pald1, Hebp2, Aldoa, Erc2, Apbb1, Madd, Anxa11, Kalrn, Slc25a22, Tspan17, Trappc12, Serpina7, Cdh2, Cpne9,
Coro2a, Epha4, Ndufs4, Ighm, Kcng1
